# NID1

Organism: Homo sapiens
Source: CM4AI KOLF21J CRISPRi Gene Perturbation Atlas, Harmonizome

Up-regulated genes (245):
ADTRP, MFAP5, KCNE1, AICDA, H4C12, OXCT2, DLX1, TMEM236, CIBAR2, SCGB2B2, GABARAPL2, GK5, AQP11, PHOX2A, TBC1D32, BTG4, SLC11A1, ZC3H12D, CIMAP1D, SLC17A6, THRSP, SMIM5, B3GNT6, TMPRSS13, SPAG8,
LCN15, CATSPERQ, IL17D, STARD5, NUTM2G, LIPT1, FOXA2, PMS2, DOK7, ERICH6B, PRSS53, RECQL4, ERCC3, FAM240A, STRIT1, ACE2, TRIM55, TWF2, XRRA1, ATP11C, SH2D4B, DRC4, HKDC1, SDR16C5, PCDHGA2,
TMTC4, MYO1G, MSC, STARD6, CD86, PROB1, SLCO1C1, ESPNL, C11orf42, EIF3M, PSMA4, CHRM4, TNFRSF14, IZUMO4, TNFSF15, POF1B, DENND11, GP1BB, BIRC2, CEBPE, WDR27, USH1G, KCNA2, GPR139, RAD9B,
SERPINB6, BEX4, SP140L, AREG, FAM228A, PABPC1L2A, H3C14, CHRFAM7A, QRFP, CYP2C19, SMIM43, API5, UNC93A, CTXND1, FBXO39, EHD1, KCNE2, DUSP8, GLB1L, ALAS2, ANKRD7, SCRT2, CCDC170, TBXT, BOD1L1,
TUBA3D, SULT1C2, FER1L6, PRICKLE4, CHRNA1, BTNL8, FZD1, OR9Q1, ASB4, HORMAD2, GAN, FARS2, PCDHGA4, TMEM217, CTXN2, RAMP3, TTC22, SOX14, KCNA5, SPATA45, CCDC121, PATE4, F2RL2, SLC71A2, VWA3A,
VSIG10L2, KLHL28, LRBA, CHADL, PCBP3, SGCZ, SDSL, SBK3, TMPPE, SLC9C2, GCM2, LRRC3, OR10AG1, CTSS, AIFM3, SLC6A12, PRKACB, TNNI1, FAM81B, UBE2V2, THBD, ATOH8, CD177, OXGR1, KCNE4,
SLC31A2, SLC6A7, TCP11X2, ZC3H7B, CCDC154, BTRC, TBX10, STX11, CD1D, C22orf42, SPINK14, ADGRA1, FOSB, PARVG, WFIKKN1, MGAM, ANXA13, TEKT1, FGFR3, ADCY4, FAM220A, SAMD5, ACADM, SLC25A34, TBX3,
DEFB1, LTC4S, SPEF1, KRT15, TMEM144, LPA, C2CD4B, SPATA46, WFDC1, PTH2, KCNK5, WDR87, CYP17A1, FAM180A, ACKR1, CFAP45, FGF17, C17orf107, TOMM20L, FXYD7, SERTM2, CIMIP2A, IMPA2, RPAP1, SSU72,
OLFM1, FMO2, SYNE3, PRSS22, OR4D1, UBXN10, OR13G1, EVI2A, C8orf89, APEH, SLC14A1, OR56A3, IRF8, SPCS3, SLC25A32, RHOXF2, EPO, ANKK1, CRH, FCN3, LCT, LYPLA2, BPNT2, LRRIQ3, FOXP2,
GNMT, NRGN, ADAMTS9, ADGRG1, ZCCHC24, CFAP206, KCNK2, DNAH3, ZNF365, RPTN, C10orf67, KLHL13, ADH1A, SLC6A3, KANK3, REN, GJC2, KLK11, ITGB7, SCAPER
